# BRD-K88573743_A443654_HA1E_24_h_0.04_um

Organism: Homo sapiens
Source: Harmonizome dataset LINCS L1000 CMAP Signatures of Differentially Expressed Genes for Small Molecules
Set type: small molecule perturbation
Association: gene-small molecule associations by differential expression of gene following small molecule perturbation
Measurement: gene expression by L1000 assay

Increased expression (64):
1060P11.3, ACTMAP, ADAM10, ANKRD36B, BCL6, CA2, CDK5RAP3, CDKN1B, CHGB, COASY, CPT1A, CTBP1, CXADR, DDX17, DUSP6, FBN2, FOXG1, GFUS, GSDMB, HDAC6, HNRNPA3, HSD17B11, ID1, ID2, IGF1R,
IKBKB, INSM1, IVNS1ABP, LINC00342, LOC100272216, LONP2, MARCHF6, MCF2L, MLPH, NBPF10, NELL2, NKTR, NR4A2, P4HTM, PAN2, PBLD, PILRB, PROM1, PTCH1, RARRES1, RBL2, RBM8A, REC8, RFX5, RNF167,
RSRP1, SERPINB6, SEZ6L2, SLC1A1, SLC35E2B, SOX4, SPG7, TARDBP, TCN1, TFAP2A, TOB1, TXNIP, USP34, VNN1

Decreased expression (139):
ADAM19 ADK AK4 AKAP12 APOA2 APOD ARHGDIB BHLHE40 BNIP3 C3 CALU CCL2 CCL20 CD24 CD47 CD55 CD58 CD9 CFH CFLAR CKB CLIC3 COL14A1 COL16A1 COL5A1
COL9A3 COMMD10 CTSC CXCL14 CYP51A1 DAB2 DHCR24 DHCR7 DHRS2 DLK1 EGF ELOVL6 ENO1 ERAP2 FABP1 FABP5 FAM162A FBN1 FDFT1 FDPS GDF15 GPRC5A HIGD1A HILPDA HLA-DQA1
HMGCS1 HSPB8 ICAM1 IDI1 IGFBP2 IGFBP5 IL32 IL6ST INSIG1 JCHAIN KDELR2 LDLR LITAF LOXL1 LSS MAGEA3 MAGEA6 MAN1A1 MCL1 ME1 MFAP4 MSMO1 MTHFD2 NEDD9 NFKBIA
NIBAN1 NPM1 NREP OLFM4 OLFML3 ORM1 P4HA1 P4HA2 PCCB PCOLCE2 PCSK6 PDGFA PDIA5 PFKFB3 PFKP PGK1 PHGDH PHLDA1 PHLDA2 PIR PITX1 PLOD2 PRSS21 PTGDS QPRT
RAB32 RAP1GDS1 REEP5 RHOB RNASE1 ROBO1 RPL27A RPL38 RRS1 RUBCNL SC5D SDC2 SERPINF1 SFN SGCE SH3BP5 SLC19A2 SLC2A1 SLC39A8 SLC7A5 SNRPE SPATS2L SQLE ST3GAL5 TACSTD2
TAGLN2 TCL1A TFRC TGFBR2 THBS1 TNFAIP3 TNFSF10 TNIP1 TRBC1 TRIB3 TUBB2A VSNL1 WNT5A ZNF185
